dlx4_00000000_mcfdash7_gof_human_gpl201_gse21657
Homo sapiens, Harmonizome dataset GEO Signatures of Differentially Expressed Genes for Transcription Factor Perturbations

Study: GSE21657
Link: http://www.ncbi.nlm.nih.gov/geo/query/acc.cgi?acc=GSE21657
Set type: transcription factor perturbation
Association: gene-transcription factor associations by differential expression of gene following perturbation of transcription factor
Measurement: gene expression by microarray

Increased expression (199):
RIT2, TBXA2R, CCKAR, TPH2, MPP1, MUSK, SERPIND1, HOXA11, IL7, NDUFC2, MXD1, POLR2I, DAZAP2, PTHLH, PDCD2, TAC3, EEF1A1, STAT5B, RPL31, PREP, RPS9, KCNJ14, PUS1, ZNF224, ZNF16,
IGSF1, TGFBR1, PTPRR, NUDT6, GTF2IRD1, LY6G6E, BFSP2, GOLGA1, TNPO3, SPTBN1, SFXN3, CHAT, KCNS3, ABCA4, PPM1B, GPR176, NDEL1, KCNMB3, MPL, NOP53, PLAAT3, CDKN3, WNT3, H3-3B, CYP2D6,
EIF3K, UGCG, UBE2E3, SLC22A17, PLD2, PLEKHA4, ARFIP1, CCN2, GALR1, COL5A3, PEX13, TIMM8A, AQP3, TRIM31, CCNK, CCL23, MRPL46, TSGA10, CDH15, GPR27, PRIM1, KRT76, SEMA3C, NKX2-8, SMARCA2,
COIL, HLTF, OR1A1, XAGE1B, TAF1, RAP2C, BTF3, ATP6V0A1, MYB, GGA1, CTAG2, PCDH9, CYTL1, CNN1, NDUFA3, CRYGA, HMOX1, EML4, PERP, TACR3, HLA-DRA, POLR1E, NHERF2, UBE2N, UQCRFS1,
CHST5, CYB5R4, STK10, CDC23, IFT46, RPS15, NEDD9, RPL15, VEGFA, PFDN4, TREM2, GNAZ, OPN3, GATM, IL24, SPNS1, NSF, TMPO, BRCC3, GDAP1, ZNF85, TULP2, NFU1, PORCN, EFNA2,
SGCG, ZNF274, HR, AKAP10, CACNA1C, VGLL1, PIGB, STEAP1, CYTIP, TEX14, LRRC3B, LIN7C, PPAN, SDF2, HEY1, FXYD2, GRIN2A, IFNB1, LZTFL1, KCNK5, AP4S1, CFAP20, PRR4, WAS, HOMER1,
NEBL, SRPRB, SEC22A, PDK3, ST13, GRM8, PADI3, CTSE, AMPD2, NMD3, SPAG4, PALS1, GH1, DPYS, TBK1, SLC14A2, UTP14A, NDUFB7, PCDHGB5, TPSD1, LYZL6, PTBP3, ACAT2, EPM2A, SUPT3H,
FBXW2, PMS2, DYNLT3, PPP2R5E, TCF15, FAM117A, FABP5, CX3CR1, LARP1, TFAM, VAX2, CA1, EP300, ZNF214, GTF2H3, CBR3, GRK2, RNASEH1, PHF20, GCDH, CD6, CYP2J2, USP4, FRS2

Decreased expression (160):
SQOR, LOXL1, TMED9, HSD17B7, SCN3B, KIF2C, NECAB3, FOLR1, NGB, CSDE1, WIPF1, NRTN, TUBGCP4, DRD4, TNS3, DTNB, H2AX, SPOCK1, HOXD12, PJA1, FZD2, NDUFB2, RPS3, TM6SF1, GRIN2B,
CD40, CKMT1A, TRIM8, CSNK1G3, CDC27, ZNF223, PSAT1, TNKS, GNLY, CCNB1IP1, LENEP, AVPR1B, MXRA7, RPS28, NSD2, MSRB2, HSD17B4, YTHDC1, BAX, CLCN5, PPP2CA, SIGLEC7, ATXN3, UGGT1, HACL2,
TRPC5, ADPRH, TACR1, COPS2, CAST, ITIH3, EPCIP, CCNG1, SLC25A15, HMGN2, SOX11, ECEL1, CEBPG, CANX, KIF4A, PCDH8, MT1G, HEXIM1, BCL2L10, PPA2, KCNE1, COX15, ITGBL1, ID3, PDK1,
RAP2A, SLC17A5, FDX1, SLC38A2, RET, HOXB7, TSEN34, TTC4, GPR35, DNPEP, RNFT1, DENND2B, RPL10, TNFRSF10B, IL36G, DCLK1, PCDH17, PELI2, MRPS35, STMN3, MIPEP, SLC28A1, CNTN1, CINP, P2RX1,
FAT2, TEX11, PDZK1, PITX1, ACP6, AGO1, PLAUR, FGF12, FSHB, AURKC, CSNK1A1, GAPDH, SFPQ, USP1, RNF19A, CSF3, FOXL2, CGGBP1, EIF3G, CSTF3, SELENOT, CPNE3, PFDN5, PTK6, ZNF148,
PUM2, GEMIN4, CBL, SHPK, SLC30A9, STAG2, RAB23, CEP70, SEPHS1, EDN2, KLF11, S100A2, PPIA, GATA2, OR3A3, AP4E1, CIDEA, CLNS1A, PMS2P3, GTF3C5, SERF1B, RPP38, LGR5, CEACAM1, KRTAP1-3,
IDS, GTF3C3, HSF2, CUL1, FUT2, INVS, S100A13, GPSM2, AKAP8, GRIK4
